MCF7 CRIZOTINIB 10UM 24H
Homo sapiens, Enrichr library Sciplex Drug Perturbation Signatures 2025

Set type: genes differentially expressed after treatment with a drug or compound
Resource: https://jaspar.elixir.no/

Up-regulated or higher (498):
AAK1, AARS1, ABAT, ABCC3, ABHD17C, ACACA, ACER3, ACSL1, ACSL3, ACTN4, AEBP2, AFDN, AFF3, AGAP1, AKAP10, ALCAM, AMIGO2, ANKRD11, APPL2, ARHGAP21, ARL6IP1, ARRB1, ASAP1, ASPM, ASTN2,
ATG2B, ATL2, ATOSA, ATP11A, ATP2B4, ATP6V1E1, ATP8B2, ATP9A, ATRNL1, ATXN1, ATXN3, BAG1, BASP1, BAX, BAZ1B, BBS9, BCAP29, BCAS3, BCAS4, BCL2L1, BLTP1, BMPR1B, BRD7, BTG1, C1QTNF6,
C5AR2, CALCR, CALU, CANX, CAPN8, CAPN9, CASK, CASTOR2, CATSPERB, CCDC170, CCND3, CCNG1, CCNG2, CD55, CDC42BPA, CDC42SE2, CDYL2, CEACAM5, CELSR2, CENPF, CERS6, CHD6, CHPF, CIZ1, CLDN3,
CLIP1, CLSTN1, CLU, CMBL, CMYA5, CNKSR3, CNNM2, COBL, COL12A1, COX6B1, COX6C, CPEB2, CREB3L1, CTBP2, CUEDC1, CUL4B, CUX1, CYFIP1, DCAF7, DCBLD2, DCDC2, DDB2, DDOST, DENND1A, DENND2C,
DENND5B, DEPTOR, DHCR24, DHCR7, DIPK2A, DMAC2L, DNAJB12, DPP7, DPP8, DPYD, DRAM1, DSCAM, DST, DSTN, DTNA, EGLN3, EHMT1, EIF2AK3, EIF2AK4, ELF3, ENAH, EPB41, EPB41L5, EPHA4, EPHA6,
ERBB3, ERBB4, ERC2, ERMP1, ERN1, ESR1, EVL, FAM107B, FAM174B, FARP1, FASN, FAXDC2, FBXW8, FDFT1, FDPS, FGF13, FGFR2, FHIT, FNDC3B, FOXA1, FOXN3, FOXO3, FOXP1, FSTL4, FTL,
FUT8, FXYD3, G2E3, GAB2, GALK2, GATA3, GDF15, GFPT1, GLCCI1, GLDN, GPR37L1, GREB1, GREB1L, GULP1, GYS1, H2AC6, H2BC5, H2BC8, H3C4, HDAC8, HEATR5A, HEXA, HIVEP2, HMCN1, HMGCS1,
HRNR, HSH2D, ICA1, IDI1, IKBIP, INSIG1, INSR, IP6K2, IQCK, IQCN, IRF2BPL, IRS1, ITGB5, JMJD1C, JTB, KANTR, KAT2B, KAT6A, KAZN, KDELR1, KDM5A, KDM7A, KIAA1217, KLHL24, KLHL5,
KLK11, KMT2C, KPNA2, KRT19, LARGE1, LARP4B, LCOR, LDLR, LGALS3, LIMA1, LLGL2, LMBR1, LMNA, LPIN1, LRMDA, LRRC58, MACC1, MACROD2, MALRD1, MAML3, MAP3K3, MAPK3, MB21D2, MBOAT1, MBTPS1,
MDM2, MEAF6, MEIS2, MESD, MGLL, MGME1, MGST1, MIA3, MKNK2, MLPH, MMAB, MMP12, MORF4L2, MTCH2, MTSS1, MUC1, MUC5B, MUSK, MVD, MYH9, MYL12B, MYLIP, MYO16, MYO1E, MYOF,
NAA38, NAALADL2, NAV1, NAV3, NBEA, NCALD, NCKAP5, NCOA2, NCOR1, NCOR2, NECTIN2, NEDD4L, NEDD9, NEK8, NFE2L1, NMD3, NOP53, NOS1AP, NPAS2, NPAS3, NPC2, NR3C1, NRCAM, NRP1, NT5C2,
NUCB2, NUFIP2, NXNL2, OCIAD1, OPHN1, OS9, OSBPL10, OSBPL9, OTUD7B, PALLD, PAPSS2, PATJ, PAWR, PBX1, PCLO, PDCD4, PDE10A, PDLIM5, PDXDC1, PGCKA1, PGPEP1, PHLDA3, PIGT, PIGU, PIK3IP1,
PLCB1, PLCB4, PLEC, PLEKHA5, PLEKHM2, POLH, POLR2B, PPIL4, PPL, PPM1A, PPM1D, PPM1H, PPM1K, PPM1L, PPP4C, PRDM2, PRKCH, PRKG1, PRPSAP1, PRSS23, PRSS8, PRUNE2, PSD3, PSMB7, PTMS,
PTPN21, PTPRG, PTPRJ, PTPRK, PTPRN2, QPRT, RAB27B, RABL6, RAD23B, RALGAPA1, RALGAPA2, RAPH1, RB1CC1, RBM47, RBMS1, RC3H1, RGS22, RGS6, RHPN2, RILPL1, RIPK2, RNASE1, RNF115, RNF19A, RNF43,
RORA, RPF2, RPL13A, RPL18, RPL19, RPL23, RPL35A, RPL4, RPL9, RPS13, RPS21, RPS28, RPS4X, RPS5, RPS6, RPS6KA2, RPS9, RUNX1, S100A13, S100A14, SACK1E, SAMD12, SAMD4A, SAP30BP, SCAF11,
SCD, SCFD1, SDK1, SEC16A, SEC31A, SEC62, SELENBP1, SEPTIN9, SERF2, SEZ6L2, SF3B1, SFMBT2, SFTPA2, SFXN1, SGCG, SGMS1, SH3D19, SIAH2, SLC12A2, SLC19A2, SLC22A5, SLC26A2, SLC27A3, SLC38A2, SLC38A9,
SLC4A10, SLC6A14, SLC7A2, SLC9A2, SLCO4C1, SMAD2, SMIM14, SMURF1, SNED1, SOX4, SPINT1, SPINT2, SPIRE2, SPPL3, SPTBN1, SPTSSB, SQLE, SQSTM1, SREBF1, SREBF2, SRSF10, SRSF6, SSR1, SSR2, ST6GALNAC2,
STARD10, STARD13, STAU2, STC2, STOM, SVIL, SYNGR2, SYT10, TAF13, TARS2, TBC1D1, TBC1D22A, TBC1D9, TBC1D9B, TESK2, TEX14, TFF1, TFF3, THSD4, TM7SF3, TMBIM6, TMEM106B, TMEM117, TMEM120B, TMEM135,
TMEM263, TMPRSS4, TMTC2, TNFRSF11B, TNRC6B, TNS3, TOP2A, TPM1, TPST1, TRIO, TSC22D4, TTC6, TXNDC16, TXNIP, TXNL4A, TXNRD3, UACA, UBA52, UBC, UBE2H, UBTD2, UBTF, UGCG, UNC13B, UPF3B,
UQCRC1, UST, WASF2, WASHC4, WIPF1, WIPI1, WSB1, WWTR1, XBP1, YIPF3, ZBTB10, ZBTB38, ZBTB4, ZBTB46, ZC3H6, ZCCHC7, ZFAND3, ZFAND6, ZNF282, ZNF292, ZNRF1, ZSWIM5, ZSWIM6

Down-regulated or lower (500):
ABCB9, ABL1, ABLIM1, ADAR, ADCY1, ADIPOR2, ADNP, AGFG1, AGR2, AIG1, AK1, AKAP8L, AMZ1, ANK3, ANKFY1, ANKRD17, ANKRD50, AP1S3, AP2M1, APBB2, APOD, APP, APPBP2, ARB2A, AREG,
ARID1A, ARID2, ARIH1, ARL15, ASAP2, ASH1L, ATAD2, ATP11C, ATP2A2, ATP8A2, ATXN7, ATXN7L1, B4GALT1, BAZ1A, BCAS1, BCL2L11, BDP1, BIRC6, BLTP2, BMP7, BMPR1A, BMPR2, BPTF, BRAF, BRCA1,
BRI3BP, BRIP1, BTBD7, BTBD9, CA12, CACNG4, CADM1, CALR, CAMK1D, CAMK2G, CAMSAP2, CAPNS1, CAPZA1, CBFA2T3, CBX5, CCDC6, CCND1, CCNI, CCSER1, CCT7, CD151, CD63, CDK12, CDK5RAP2, CDV3,
CELF1, CELSR1, CENPP, CEP350, CHD4, CHSY1, CKAP2, CKAP5, CLN6, CMIP, CMSS1, COBLL1, COG5, COL18A1, COL4A5, COL5A1, COX8A, CPA6, CREBBP, CRTC1, CSDE1, CTCF, CTSD, CUL1, CXXC5,
CYBA, CYRIB, DBNDD1, DCAF1, DDHD1, DENND4C, DGKH, DIAPH1, DICER1, DLG1, DLG5, DNAJC1, DNAJC11, DNAJC22, DNAJC5, DOCK1, ECE1, EIF2AK2, EIF2S1, EIF3A, EIF3H, EIF3I, EIF4G1, EIF4G2, EIF4G3,
EIF5AL1, ELOF1, ELP2, EMCN, EMP2, ENO1, ENOSF1, EPB41L1, EPS15L1, EXOC4, EZH2, FAF1, FAF2, FANCA, FANCI, FCHSD2, FGF12, FKBP4, FMN1, FZR1, GAPDH, GAPVD1, GATAD2A, GFRA1, GLG1,
GNAQ, GNGT1, GPC6, GPHN, GPR107, GPRC5A, GRB2, GRHL2, GTF2F2, GTF2I, H3-3B, HDLBP, HERC4, HIP1, HIPK2, HNRNPAB, HNRNPF, HNRNPU, HS6ST3, HSP90AA1, HSP90AB1, HSPB1, HUWE1, IDH2, IFI27,
IFI6, IGSF3, ILKAP, IMMP2L, IREB2, ITGAV, ITGB1, ITPRID2, JARID2, KAT6B, KDM2A, KIAA0232, KIDINS220, KMT2A, KRT18, KRT8, LARP1, LDLRAD4, LGALS3BP, LNX1, LOC112694756, LPCAT1, LPP, LRIF1, LRP1B,
LRPPRC, LRSAM1, MAGED2, MAGI3, MAP3K1, MAP3K2, MAP3K20, MAP3K5, MAP3K9, MAP4, MAP7, MAST4, MAU2, MBD5, MBNL1, MDN1, MED12L, MED13, MED13L, MGAT5, MGMT, MLLT10, MLLT3, MPHOSPH8, MREG,
MRPL13, MRTFA, MSH3, MSI2, MTDH, MTHFD1, MTHFD1L, MTPN, MYBL2, NALF1, NARS2, NBAS, NCAPG2, NCK1, NCOA3, NCOA6, NEBL, NFAT5, NFATC2, NHP2, NHS, NME1, NOL11, NOLC1, NONO,
NPDC1, NPLOC4, NR6A1, NRF1, NRIP1, NSD1, NSD2, NT5C3A, NUCB1, NUCKS1, NUP155, NUP214, OLA1, OXR1, PA2G4, PABPC1, PACS1, PACSIN2, PARD3, PARD6B, PBRM1, PBX3, PCSK6, PDIA6, PDS5A,
PDS5B, PDXK, PFN1, PHACTR4, PHTF1, PIK3R1, PITPNB, PKM, PMEPA1, POLA1, POLR1A, POLR1B, POLR1D, POLR2A, PPDPF, PPIB, PPIG, PPM1G, PPP1R12A, PPP2R5E, PPP6R3, PRICKLE2, PRKAR2A, PRKCE, PRKCSH,
PRKDC, PRKRIP1, PRLR, PROC, PRRC2B, PRRC2C, PSMD12, PSMD6, PTBP3, PTPN1, PTPRS, PTRH2, PUM2, PXDN, R3HDM2, RAB22A, RAB31, RABGAP1, RAD51B, RANBP17, RBBP6, RBFOX2, RBM25, RBM3, RBM4,
RBM5, RC3H2, RCOR1, RERE, RFWD3, RHOBTB3, RMND5B, RNASE3, RNF150, RNF168, RNGTT, RPL11, RPL30, RPL35, RPL7A, RPL8, RPLP0, RPRD1A, RPS17, RPS18, RPS27A, RPS29, RPTOR, RTN4, S100A10,
S100A11, SACK1B, SBNO1, SCAI, SCAMP2, SCAPER, SCD5, SCUBE2, SEMA3C, SENP6, SERPINA3, SETD3, SETX, SF3B3, SH3BGRL, SIDT1, SIL1, SINHCAF, SIPA1L1, SIPA1L3, SKA2, SKIC8, SKIL, SLC16A6, SLC24A3,
SLC25A2, SLC25A24, SLC38A1, SLC39A11, SLC39A6, SLC9A7, SLMAP, SMARCA4, SMARCC1, SMARCC2, SMC1A, SMG1, SMYD3, SND1, SORT1, SOS1, SPIDR, SPOPL, SPTAN1, SRGAP1, SRMS, SRPK1, SRPK2, SRRM2, SRSF4,
SSH2, SSR4, STAT1, STK4, STRN3, SULF2, SUMF1, SUPT16H, SYAP1, SYNCRIP, TAF3, TANC2, TAOK1, TASP1, TBC1D5, TBL1X, TCF7L2, TEAD1, TENM3, TENT2, THADA, THBS1, THOC7, TJP1, TLK2,
TM9SF3, TMEM150C, TMEM64, TMSB10, TNPO1, TNRC18, TOM1L2, TOP1, TOP6BL, TPD52, TPI1, TPM3, TPM4, TPR, TRERF1, TRIM33, TRIM37, TRIM56, TRIP12, TSEN2, TSEN54, TTC19, TTLL10, TUBB, TUBD1,
TUG1, TXN2, UBA2, UBE2D2, UBE2G1, UBE2K, UBE3A, UBR3, UBR5, ULK1, USP37, USP7, USP9X, UTP20, UTRN, UVRAG, VAPB, VAV2, VAV3, VMP1, VPS13B, VPS72, VSIG10, VTI1A, VWA8,
WAC, WASHC5, WDFY1, WDHD1, WWC1, WWOX, WWP2, XPO1, XPO4, XPR1, XRCC5, XRN1, XXYLT1, YWHAB, YWHAZ, ZCCHC2, ZDHHC20, ZHX3, ZMYND11, ZMYND8, ZNF217, ZNF652, ZNRF2, ZRANB3, ZZEF1
